Organism: Homo sapiens
Source: Harmonizome dataset Tahoe Therapeutics Tahoe 100M Perturbation Atlas
Set type: drug perturbation
Association: gene-drug perturbation associations by differential expression of gene following drug perturbation
Measurement: gene expression by RNA-seq

Increased expression (100):
HSPD1, PCLO, CADM2, COL3A1, FOXP2, PTMA, SRRM2, ENAH, CTNNA2, SET, DNAH14, NPM1, GPC3, SLC38A2, RPL37, KCTD16, COL1A2, NCKAP1, NCAM2, ZC3H12B, DNAJC5, NBEA, EXOC4, RIMS2, MBD5,
PABPC1, ZEB2, WDPCP, EEF1A1, MACROD2, POLR2B, HSP90AA1, RPL7A, BMPR2, CABLES1, TNFRSF19, SPARC, WWOX, MED12L, HCN1, CUL4B, SEMA3C, GPC4, IFIH1, USP25, XPO1, HSP90AB1, RPS12, SERINC1, EEF2,
IVNS1ABP, EPB41L3, GSE1, KCNQ5, DDX1, CNTN6, ZNF292, TXNRD1, HMCN1, KIF1C, SNX6, MBOAT2, HSPA9, FARS2, EIF4G2, SLIT2, RPL21, VAPA, TIAM2, GNL3L, PA2G4, ISG15, SPIRE1, RPL27, LBR,
UNC5C, OSBPL9, ZNF518A, AUTS2, WDR3, MTX2, USP22, GLS2, AKT2, TMSB4X, POU2F1, ACTR3, CHML, DAG1, CCNL1, TUBA1A, IGFBP7, RPL9, RPRD2, LRBA, FMR1, WSB1, TTC28, CNN3, DDAH1

Decreased expression (100):
HSPA5 HSP90B1 FNDC3B ROBO1 ERBB4 IMMP2L GAPDH ANKRD33B TOP2A BACH2 NIPBL AHNAK KDM5B ZFPM2 RBMS3 ARHGAP15 RALGAPA1 SEC31A EMP1 KDM3A ARID2 HDAC9 TMSB10 NRG1 RPLP1
SRP54 STRN3 SHROOM3 PRKD1 UACA RPL23 PFN1 NTM TPR LHFPL6 NHSL1 POTEF NFIA NOP58 MORF4L2 BIRC6 ADGRL2 RPL19 ITGB1 ANXA2 COPA PGAP1 RTN4 RERE G2E3
SETD5 UBR5 RAI1 SGO2 ZBTB35 MED13L PHIP IFRD1 THOC2 HDLBP GOLGA4 CALR MRPS6 PTK2 TENM3 NEBL NCOR2 FNIP1 TRPS1 HMGB1 ZCCHC7 PPP1R12A CKAP2 MARCHF6 RHOA
DENND1A FBL SEMA3A SAMD4A NR6A1 RAD51B RSF1 MARCKS JMJD1C SCFD1 PPP6R3 NXN DENND4C ERC2 TSC22D2 DNAJC1 VIM ARL6IP1 TAS2R14 TAOK1 EZH2 SMC4 LSM14A RABGEF1 DCBLD2

Gene list: Afatinib_NCI-H661
Afatinib perturbation in NCI-H661 cell line (Tahoe Therapeutics)
